Organism: Homo sapiens
Source: Enrichr library LINCS L1000 Chem Pert
Set type: genes differentially expressed after treatment with a drug or compound
Resource: https://clue.io/

Up-regulated or higher (4):
- ARID4B (AT-rich interaction domain 4B)
- CEP76 (centrosomal protein 76)
- MELK (maternal embryonic leucine zipper kinase)
- PTK2B (protein tyrosine kinase 2 beta)

Down-regulated or lower (6):
- PGRMC1 (progesterone receptor membrane component 1)
- AURKA (aurora kinase A)
- H2BC8 (H2B clustered histone 8)
- PLCB3 (phospholipase C beta 3)
- ALDOA (aldolase, fructose-bisphosphate A)
- AFF1 (ALF transcription elongation factor 1)

Set: CPC018 HT29 6H-docosahexaenoic acid (22:6 n-3)-10.0
